# CPC006 DV90 6H-pifithrin- ?-10.0

Organism: Homo sapiens
Source: Enrichr library LINCS L1000 Chem Pert
Set type: genes differentially expressed after treatment with a drug or compound
Resource: https://clue.io/

Up-regulated or higher (128):
- ATP1B2 (ATPase Na+/K+ transporting subunit beta 2)
- HOMER2 (homer scaffold protein 2)
- LAP3 (leucine aminopeptidase 3)
- CAPZA2 (capping actin protein of muscle Z-line subunit alpha 2)
- SYNGR3 (synaptogyrin 3)
- PAGR1 (PAXIP1 associated glutamate rich protein 1)
- FBXL12 (F-box and leucine rich repeat protein 12)
- AQP1 (aquaporin 1 (Colton blood group))
- PSIP1 (PC4 and SRSF1 interacting protein 1)
- AMZ2 (archaelysin family metallopeptidase 2)
- NCKAP1 (NCK associated protein 1)
- PTK2B (protein tyrosine kinase 2 beta)
- AKAP8L (A-kinase anchoring protein 8 like)
- XPO7 (exportin 7)
- SNTB2 (syntrophin beta 2)
- PRCP (prolylcarboxypeptidase)
- NREP (neuronal regeneration related protein)
- HDAC6 (histone deacetylase 6)
- BABAM2 (BRISC and BRCA1 A complex member 2)
- CAPN10 (calpain 10)
- GOLGA2 (golgin A2)
- PTMA (prothymosin alpha)
- RITA1 (RBPJ interacting and tubulin associated 1)
- REG1CP (regenerating family member 1 gamma, pseudogene)
- CCR9 (C-C motif chemokine receptor 9)
- UBQLN2 (ubiquilin 2)
- CHD8 (chromodomain helicase DNA binding protein 8)
- APP (amyloid beta precursor protein)
- BAX (BCL2 associated X, apoptosis regulator)
- CENPC (centromere protein C)
- FNBP1 (formin binding protein 1)
- TCERG1 (transcription elongation regulator 1)
- CACNA1B (calcium voltage-gated channel subunit alpha1 B)
- CREB3L1 (cAMP responsive element binding protein 3 like 1)
- CEACAM7 (CEA cell adhesion molecule 7)
- STX1A (syntaxin 1A)
- CACNG5 (calcium voltage-gated channel auxiliary subunit gamma 5)
- CEP76 (centrosomal protein 76)
- PRB1 (proline rich protein BstNI subfamily 1)
- VIPAS39 (VPS33B interacting protein, apical-basolateral polarity regulator, spe-39 homolog)
- TRIM13 (tripartite motif containing 13)
- CACNG4 (calcium voltage-gated channel auxiliary subunit gamma 4)
- ZWINT (ZW10 interacting kinetochore protein)
- BCAS3 (BCAS3 microtubule associated cell migration factor)
- ALDOB (aldolase, fructose-bisphosphate B)
- ZSCAN5A (zinc finger and SCAN domain containing 5A)
- CUL9 (cullin 9)
- HSPH1 (heat shock protein family H (Hsp110) member 1)
- EML3 (EMAP like 3)
- DMP1 (dentin matrix acidic phosphoprotein 1)
- CNMD (chondromodulin)
- GAS2 (growth arrest specific 2)
- HNF4G (hepatocyte nuclear factor 4 gamma)
- ARPC2 (actin related protein 2/3 complex subunit 2)
- ACADL (acyl-CoA dehydrogenase long chain)
- RENBP (renin binding protein)
- ARIH2 (ariadne RBR E3 ubiquitin protein ligase 2)
- TBXA2R (thromboxane A2 receptor)
- DYNLT1 (dynein light chain Tctex-type 1)
- CDK5R1 (cyclin dependent kinase 5 regulatory subunit 1)
- FGF5 (fibroblast growth factor 5)
- MELK (maternal embryonic leucine zipper kinase)
- ACSBG1 (acyl-CoA synthetase bubblegum family member 1)
- CYLD (CYLD lysine 63 deubiquitinase)
- DNAI2 (dynein axonemal intermediate chain 2)
- CCHCR1 (coiled-coil alpha-helical rod protein 1)
- ADH5 (alcohol dehydrogenase 5 (class III), chi polypeptide)
- CRKL (CRK like proto-oncogene, adaptor protein)
- INTS3 (integrator complex subunit 3)
- APEH (acylaminoacyl-peptide hydrolase)
- ZNF586 (zinc finger protein 586)
- ZSWIM1 (zinc finger SWIM-type containing 1)
- AMDHD2 (amidohydrolase domain containing 2)
- UBE3B (ubiquitin protein ligase E3B)
- ITGA4 (integrin subunit alpha 4)
- CNTN1 (contactin 1)
- EIF2B3 (eukaryotic translation initiation factor 2B subunit gamma)
- GARRE1 (granule associated Rac and RHOG effector 1)
- YJU2 (YJU2 splicing factor homolog)
- DICER1 (dicer 1, ribonuclease III)
- MBOAT7 (membrane bound acylglycerophosphatidylinositol O-acyltransferase MBOAT7)
- NR0B1 (nuclear receptor subfamily 0 group B member 1)
- ARL4C (ARF like GTPase 4C)
- MFNG (MFNG O-fucosylpeptide 3-beta-N-acetylglucosaminyltransferase)
- ASS1 (argininosuccinate synthase 1)
- BCAT2 (branched chain amino acid transaminase 2)
- MYO1F (myosin IF)
- AZGP1P1 (AZGP1 pseudogene 1)
- BSPRY (B-box and SPRY domain containing)
- ALOX5AP (arachidonate 5-lipoxygenase activating protein)
- ZSCAN2 (zinc finger and SCAN domain containing 2)
- AMT (aminomethyltransferase)
- CCND1 (cyclin D1)
- HEMK1 (HemK methyltransferase 1, mitochondrial release factors N(5)-glutamine)
- CRCP (CGRP receptor component)
- HLA-DOA (major histocompatibility complex, class II, DO alpha)
- DHRS2 (dehydrogenase/reductase 2)
- ASMTL (acetylserotonin O-methyltransferase like)
- PHGDH (phosphoglycerate dehydrogenase)
- ARFRP1 (ARF related protein 1)
- TBC1D1 (TBC1 domain family member 1)
- HSP90B1 (heat shock protein 90 beta family member 1)
- PRDX6 (peroxiredoxin 6)
- AP1M2 (adaptor related protein complex 1 subunit mu 2)
- CCDC25 (coiled-coil domain containing 25)
- PLCE1 (phospholipase C epsilon 1)
- HEBP1 (heme binding protein 1)
- ERLIN1 (ER lipid raft associated 1)
- AKAP9 (A-kinase anchoring protein 9)
- CDHR1 (cadherin related family member 1)
- ARHGAP25 (Rho GTPase activating protein 25)
- LYRM1 (LYR motif containing 1)
- ISOC1 (isochorismatase domain containing 1)
- FN1 (fibronectin 1)
- ABHD2 (abhydrolase domain containing 2, acylglycerol lipase)
- AURKA (aurora kinase A)
- ATG9A (autophagy related 9A)
- ITGA10 (integrin subunit alpha 10)
- REEP5 (receptor accessory protein 5)
- CCDC59 (coiled-coil domain containing 59)
- CDC40 (cell division cycle 40)
- SH3BP5 (SH3 domain binding protein 5)
- C11orf71 (chromosome 11 open reading frame 71)
- COL11A2 (collagen type XI alpha 2 chain)
- HLTF (helicase like transcription factor)
- COPZ2 (coat protein complex I subunit zeta 2)
- FAM149B1 (family with sequence similarity 149 member B1)
- CLN3 (CLN3 lysosomal/endosomal transmembrane protein, battenin)

Down-regulated or lower (29):
ACHE, ADCY9, ADGRG1, ANK2, ASAH1, ASCL1, ATP2A3, CDKN2D, COPB2, CPOX, CRYZ, CTAG2, CTDSP2, EYA2, FERMT2, FTSJ1, HACD3, HTR3A, HTRA1, IGSF3, IL6, ITPKC, NFKBIA, PHKB, PPP2R3C,
RAB3GAP2, SMNDC1, TBPL1, ZNF83
